# hesperidin-5313

Organism: Homo sapiens
Source: Harmonizome dataset CMAP Signatures of Differentially Expressed Genes for Small Molecules
Set type: small molecule perturbation
Association: gene-small molecule associations by differential expression of gene following small molecule perturbation
Measurement: gene expression by microarray

Increased expression (100):
- ABCA2 (ATP binding cassette subfamily A member 2)
- ADAP1 (ArfGAP with dual PH domains 1)
- APOC1 (apolipoprotein C1)
- ASPHD1 (aspartate beta-hydroxylase domain containing 1)
- ATM (ATM serine/threonine kinase)
- ATP2A3 (ATPase sarcoplasmic/endoplasmic reticulum Ca2+ transporting 3)
- BAAT (bile acid-CoA:amino acid N-acyltransferase)
- BAZ1B (bromodomain adjacent to zinc finger domain 1B)
- BCL2L1 (BCL2 like 1)
- BMP1 (bone morphogenetic protein 1)
- BMP4 (bone morphogenetic protein 4)
- BTRC (beta-transducin repeat containing E3 ubiquitin protein ligase)
- C19orf73 (chromosome 19 open reading frame 73)
- CALM1 (calmodulin 1)
- CCL27 (C-C motif chemokine ligand 27)
- CD40 (CD40 molecule)
- CDC25C (cell division cycle 25C)
- CFLAR (CASP8 and FADD like apoptosis regulator)
- CHEK2 (checkpoint kinase 2)
- CHKB (choline kinase beta)
- CIC (capicua transcriptional repressor)
- CSE1L (chromosome segregation 1 like)
- CSF1R (colony stimulating factor 1 receptor)
- DDX11 (DEAD/H-box helicase 11)
- DRAP1 (DR1 associated protein 1)
- E2F4 (E2F transcription factor 4)
- ERN2 (endoplasmic reticulum to nucleus signaling 2)
- ESR1 (estrogen receptor 1)
- FAM149B1 (family with sequence similarity 149 member B1)
- FASTKD4 (FASTK mitochondrial RNA regulator 4)
- FHL1 (four and a half LIM domains 1)
- FKBP10 (FKBP prolyl isomerase 10)
- FOXG1 (forkhead box G1)
- GIT2 (GIT ArfGAP 2)
- GNAO1 (G protein subunit alpha o1)
- H2AC14 (H2A clustered histone 14)
- HERC4 (HECT and RLD domain containing E3 ubiquitin protein ligase 4)
- HLA-G (major histocompatibility complex, class I, G)
- IFI27 (interferon alpha inducible protein 27)
- IFI6 (interferon alpha inducible protein 6)
- IFIT1 (interferon induced protein with tetratricopeptide repeats 1)
- IFITM1 (interferon induced transmembrane protein 1)
- IL23A (interleukin 23 subunit alpha)
- INKA2 (inka box actin regulator 2)
- ISG15 (ISG15 ubiquitin like modifier)
- JRK (Jrk helix-turn-helix protein)
- JUNB (JunB proto-oncogene, AP-1 transcription factor subunit)
- KCNG1 (potassium voltage-gated channel modifier subfamily G member 1)
- KCNK10 (potassium two pore domain channel subfamily K member 10)
- KIF3C (kinesin family member 3C)
- KRT19P2 (keratin 19 pseudogene 2)
- LCP1 (lymphocyte cytosolic protein 1)
- LILRB3 (leukocyte immunoglobulin like receptor B3)
- LIME1 (Lck interacting transmembrane adaptor 1)
- LRP12 (LDL receptor related protein 12)
- LYRM9 (LYR motif containing 9)
- LYST (lysosomal trafficking regulator)
- MARK4 (microtubule affinity regulating kinase 4)
- MIIP (migration and invasion inhibitory protein)
- MLLT10 (MLLT10 histone lysine methyltransferase DOT1L cofactor)
- MMP14 (matrix metallopeptidase 14)
- MMP15 (matrix metallopeptidase 15)
- MOCS1 (molybdenum cofactor synthesis 1)
- MPPE1 (metallophosphoesterase 1)
- MSL3 (MSL complex subunit 3)
- MTCL2 (microtubule crosslinking factor 2)
- MTRF1L (mitochondrial translation release factor 1 like)
- MXD3 (MAX dimerization protein 3)
- MYL4 (myosin light chain 4)
- NR2F6 (nuclear receptor subfamily 2 group F member 6)
- NR4A1 (nuclear receptor subfamily 4 group A member 1)
- OAS1 (2'-5'-oligoadenylate synthetase 1)
- OAS2 (2'-5'-oligoadenylate synthetase 2)
- OVGP1 (oviductal glycoprotein 1)
- PIGC (phosphatidylinositol glycan anchor biosynthesis class C)
- PIK3R3 (phosphoinositide-3-kinase regulatory subunit 3)
- PLCG1 (phospholipase C gamma 1)
- PTPN12 (protein tyrosine phosphatase non-receptor type 12)
- QKI (QKI, KH domain containing RNA binding)
- RAB6A (RAB6A, member RAS oncogene family)
- RNF6 (ring finger protein 6)
- RRP12 (ribosomal RNA processing 12 homolog)
- SFI1 (SFI1 centrin binding protein)
- SLC7A8 (solute carrier family 7 member 8)
- SNW1 (SNW domain containing 1)
- SP100 (SP100 nuclear body protein)
- SP110 (SP110 nuclear body protein)
- ST3GAL5 (ST3 beta-galactoside alpha-2,3-sialyltransferase 5)
- STAG3 (STAG3 cohesin complex component)
- STAT1 (signal transducer and activator of transcription 1)
- SUGP1 (SURP and G-patch domain containing 1)
- TDRD3 (tudor domain containing 3)
- TUBGCP2 (tubulin gamma complex component 2)
- UTP25 (UTP25 small subunit processome component)
- WDR62 (WD repeat domain 62)
- WWOX (WW domain containing oxidoreductase)
- ZMYM2 (zinc finger MYM-type containing 2)
- ZNF37BP (zinc finger protein 37B, pseudogene)
- ZNF500 (zinc finger protein 500)
- ZNF750 (zinc finger protein 750)

Decreased expression (96):
- P4HA2 (prolyl 4-hydroxylase subunit alpha 2)
- FBXO46 (F-box protein 46)
- GLI3 (GLI family zinc finger 3)
- ZNF226 (zinc finger protein 226)
- MSL1 (MSL complex subunit 1)
- EPPK1 (epiplakin 1)
- ZNF14 (zinc finger protein 14)
- H2AC25 (H2A clustered histone 25)
- ETHE1 (ETHE1 persulfide dioxygenase)
- ITGA2 (integrin subunit alpha 2)
- HIRA (histone cell cycle regulator)
- VGF (VGF nerve growth factor inducible)
- RBM38 (RNA binding motif protein 38)
- BRPF1 (bromodomain and PHD finger containing 1)
- ZNF133 (zinc finger protein 133)
- ZFTA (zinc finger translocation associated)
- MPI (mannose phosphate isomerase)
- TP53BP1 (tumor protein p53 binding protein 1)
- RWDD2A (RWD domain containing 2A)
- BAHD1 (bromo adjacent homology domain containing 1)
- MINDY3 (MINDY lysine 48 deubiquitinase 3)
- B4GALNT1 (beta-1,4-N-acetyl-galactosaminyltransferase 1)
- EDC4 (enhancer of mRNA decapping 4)
- CGREF1 (cell growth regulator with EF-hand domain 1)
- LINC00115 (long independently transcribed non-coding RNA 115)
- HIRIP3 (HIRA interacting protein 3)
- ZNF623 (zinc finger protein 623)
- ANKRD36 (ankyrin repeat domain 36)
- MKNK2 (MAPK interacting serine/threonine kinase 2)
- PLEKHA1 (pleckstrin homology domain containing A1)
- NIPSNAP2 (nipsnap homolog 2)
- CIAO3 (cytosolic iron-sulfur assembly component 3)
- AP1S1 (adaptor related protein complex 1 subunit sigma 1)
- ZNF562 (zinc finger protein 562)
- SMAD7 (SMAD family member 7)
- TRNAU1AP (tRNA selenocysteine 1 associated protein 1)
- TNFSF13 (TNF superfamily member 13)
- USP6NL (USP6 N-terminal like)
- VWA1 (von Willebrand factor A domain containing 1)
- PLD3 (phospholipase D family member 3)
- VASP (vasodilator stimulated phosphoprotein)
- LYPLA2P1 (LYPLA2 pseudogene 1)
- CLK1 (CDC like kinase 1)
- CORO2A (coronin 2A)
- BAX (BCL2 associated X, apoptosis regulator)
- SH2B3 (SH2B adaptor protein 3)
- ACADSB (acyl-CoA dehydrogenase short/branched chain)
- RGP1 (RGP1 partner of RAB6A GEF complex)
- ATP8B1 (ATPase phospholipid transporting 8B1)
- TMEM165 (transmembrane protein 165)
- SLC2A10 (solute carrier family 2 member 10)
- MEIS2 (Meis homeobox 2)
- CDR2L (cerebellar degeneration related protein 2 like)
- ANKFY1 (ankyrin repeat and FYVE domain containing 1)
- ZNF573 (zinc finger protein 573)
- DNM1 (dynamin 1)
- TCTN1 (tectonic family member 1)
- ARHGAP10 (Rho GTPase activating protein 10)
- ATG2A (autophagy related 2A)
- UTP20 (UTP20 small subunit processome component)
- PPP1R3C (protein phosphatase 1 regulatory subunit 3C)
- SLC31A2 (solute carrier family 31 member 2)
- GUSBP3 (GUSB pseudogene 3)
- ZNF611 (zinc finger protein 611)
- TM9SF3 (transmembrane 9 superfamily member 3)
- NALF2 (NALCN channel auxiliary factor 2)
- MAP7D1 (MAP7 domain containing 1)
- RWDD3 (RWD domain containing 3)
- FBRS (fibrosin)
- NABP2 (nucleic acid binding protein 2)
- GALNT14 (polypeptide N-acetylgalactosaminyltransferase 14)
- ANKZF1 (ankyrin repeat and zinc finger peptidyl tRNA hydrolase 1)
- ORAI3 (ORAI calcium release-activated calcium modulator 3)
- ZNF552 (zinc finger protein 552)
- ZFP36 (ZFP36 zinc finger CCCH-type)
- NPY1R (neuropeptide Y receptor Y1)
- ROBO1 (roundabout guidance receptor 1)
- RASSF1 (Ras association domain family member 1)
- MAP3K14 (mitogen-activated protein kinase kinase kinase 14)
- ZNF250 (zinc finger protein 250)
- ZNF32 (zinc finger protein 32)
- APH1A (aph-1A gamma-secretase subunit)
- ACVR2B (activin A receptor type 2B)
- PPP1R13B (protein phosphatase 1 regulatory subunit 13B)
- ARRB2 (arrestin beta 2)
- ZC3H3 (zinc finger CCCH-type containing 3)
- ARID3A (AT-rich interaction domain 3A)
- ZNF211 (zinc finger protein 211)
- COBL (cordon-bleu WH2 repeat protein)
- CSK (C-terminal Src kinase)
- FAM169A (family with sequence similarity 169 member A)
- STBD1 (starch binding domain 1)
- ASB6 (ankyrin repeat and SOCS box containing 6)
- CLSTN1 (calsyntenin 1)
- BEX4 (brain expressed X-linked 4)
- PLA2G12A (phospholipase A2 group XIIA)
